Adipocytes Triple-Negative Assessed Ngs GSE119377 1
Homo sapiens, Enrichr library RNAseq Automatic GEO Signatures Human

Study: GSE119377
Set type: genes differentially expressed between conditions of a GEO RNA-seq study

Up-regulated or higher (250):
AAK1, AC013461.1, ACSL5, ACTR2, ADGRF5, ADNP, ADNP2, AFF4, AFTPH, AHR, AKAP12, ANKRD50, ANO6, ANP32E, AOX1, AP000769.1, AP2B1, AP3B1, API5, ARCN1, ARHGAP21, ARHGAP29, ARL6IP5, ATMIN, BAZ1B,
BMAL2, BRD7, CAB39, CALCOCO2, CALM1, CANX, CAPN2, CAST, CBX5, CCDC50, CCDC6, CCDC80, CCT2, CDH11, CDV3, CEP55, CEP78, CKAP5, CLINT1, CLSPN, CLTC, CNOT1, CNOT7, CSDE1, CSNK1A1,
CSNK2A2, CUL1, CUL3, CYLD, DCBLD2, DDX18, DDX21, DDX52, DHFR, DNAJA1, DSG2, DSP, DTX3L, EFCAB14, EFR3A, EIF2AK2, EIF2S2, EIF3A, EIF4G2, ELK3, EML4, ENDOD1, ETF1, ETS1, FAM20B,
FBXO34, FERMT2, FNBP1L, FOXN3, GBP3, GCNT2, GLUD1, GNA13, GNG12, GOLM1, GUF1, HEATR1, HNRNPA3, HSP90B1, HSPA4, HSPA5, HSPD1, HSPH1, HTATSF1, IARS1, INSYN2B, IPO5, IPO7, IPO8, IQGAP1,
ITGA2, ITGA6, ITPRID2, JAK1, KCTD20, KIAA1143, KIF23, KPNA3, KPNB1, LIMCH1, LRRC37BP1, LRRFIP1, MACF1, MAP1B, MAP3K4, MAP4K4, MARK3, MBD4, MKI67, MSH6, MT-ATP6, MT-ATP8, MT-CO1, MT-CO2, MT-CO3,
MT-CYB, MT-ND1, MT-ND2, MT-ND4, MT-ND4L, MT-ND5, MT-ND6, MTDH, MTHFD2, MTMR2, MTRF1L, MYO1B, NAA15, NAA50, NARS1, NCBP3, NCKAP1, NCOR1, NIBAN1, NKAPD1, NLN, NRAS, NRDC, NUCKS1, NUFIP2,
OLA1, OXSR1, PABPC1, PAICS, PAK2, PALLD, PALM2AKAP2, PAPOLA, PARP4, PDGFC, PEG10, PLIN2, PPP2CA, PPP2R3A, PPP3CA, PRDM4, PRKAR2A, PRR11, PRRC2C, PSMD12, PSME4, PTP4A1, PTP4A2, QKI, RAB10,
RAB12, RAD23B, RAI14, RALGAPB, RALGPS2, RAP1GDS1, RCN1, RDX, RIOK3, RLIM, RNF168, RNF169, RPL7L1, SAMHD1, SBNO1, SCRN1, SEPTIN11, SEPTIN2, SERTAD2, SET, SETD7, SF3B1, SFXN1, SH3GLB1, SMARCA5,
SPATS2L, SPECC1L-ADORA2A, SPIN1, SPIRE1, STAMBP, STAT1, STK4, SUPT16H, SWAP70, TAB2, TACC1, TAOK1, TARS1, TASOR2, TBC1D9, TBL1XR1, TCP1, TEAD1, TMEM123, TMOD3, TOP1, TOP2B, TRAK2, TRIM44, TRIP12,
TTL, UBR7, UGGT1, UHMK1, USP14, USP40, USP7, USP9X, VEZF1, VPS35, WAPL, WNK1, XPO7, XPOT, XRCC5, YME1L1, YTHDC1, YWHAB, YWHAQ, YWHAZ, YY1, ZFP91, ZFR, ZNF106, ZNF562

Down-regulated or lower (250):
ECI1, PAM16, EGFL7, UQCRQ, H3C13, HCFC1R1, MZT2B, MRPS23, RPS27, H2AJ, KISS1, H2BC5, UQCRH, MTX1, LY6E, C19orf33, TOMM5, TIMM8B, H4C1, POMGNT1, NAA38, NDUFV1, PLEKHJ1, PLCG2, DMAC1,
ACTR1B, TADA3, H2AC12, NRSN1, APRT, CLTB, RPL26, SNRPG, H2BC15, TP53I13, GPX4, KIFC3, ATP5MG, H2AC6, ATP5F1D, MRPL14, ALKBH7, TECR, PPEF2, H2BC11, RPS11, H2AC20, SPANXA2, UBE2S, NDUFA13,
GADD45B, KRT19, FADS3, NDUFS7, ATP5MJ, ERCC2, TMEM141, RPL36A, EVI5L, RPL41, C12orf57, RP11-124L9.2, RPS9, RPL36, SIRT7, VPS28, NTMT1, H2AC17, H2BC13, RPL24, HDHD3, WDR74, RNF181, COX6A1, FAM229B,
MRPL23, COX7A2L, MPG, H2AC19, AC012314.3, YIF1B, NAT14, ANKRD13D, BOLA2B, SLIRP, RPS23, ZFYVE19, MCRIP1, H2BC12, RAMP1, BANP, AC012314.1, PTCH2, SH3GLB2, CD151, PHPT1, RNF5, IFI27L2, FIS1, UBXN6,
H1-2, H3C2, PRDX5, RNF13, SPCS1, DYNLL1, RPS10, PPP1R12C, H4C16, H4C14, METRN, TRAPPC5, GPX1, H3C10, RPL22L1, MRPL41, AC012314.6, CTC1, FASTKD4, RPL30, RPL18A, H3C12, RABAC1, H2AC21, PWWP2B,
RRAS, RIMBP3C, NDUFS8, H2AC15, COMMD6, NUGGC, CNIH4, RPS15, TSPAN4, RPL35A, CHURC1, AC012314.2, HMG20B, GUK1, ATP6V1F, PRR7, WDR18, SLC33A2, PLLP, DPM3, H3C1, RPL37, PCYT2, NME4, PHF5A,
MAPK3, CIB1, RPS17, ATP5MK, ATP5F1E, RPL9P8, H2AC11, H2AC13, CYBA, NUBP2, MLST8, H2AX, ANKRD30BL, ATP5MF, RP11-572P18.1, SPANXA1, ELOB, ATAD3B, C11orf68, H2BC21, MED31, PTRHD1, RPS29, CCDC85B, RPL34,
EDF1, COXFA4, RPS7, RPS3A, CYC1, RAB37, COX7B, RBIS, ATRNL1, DVL1, RPL9, AC012314.5, FKBP8, GAS6, RPL32, TIMM17B, MYL6, RPS27A, TNNT1, NDUFA11, TMC5, TXN, H4C11, PRADC1, H3C3,
TMEM54, RPL35, APEH, ABTB1, BAD, SF3B5, MAF1, ID3, ICAM3, RPL29, RPL23, MVB12A, WASH6P, H4C2, ZNF358, SLC1A6, RPL21, JUND, CD320, SLC2A4RG, RPS15A, DPP7, ASPSCR1, CORO1B, SMIM29,
RPA3, TRAF4, H3-7, H1-4, UBTD1, TMEM160, TMEM9, GALK1, S100A13, PFDN5, NDUFB7, H3C15, BBLN, TMC6, TAF1D, RPL39, BOLA2, H4C3, ZNF354B, SELENOM, H3C14, RAC3, AC012314.4, PKN1, CHLSN
